# CPC017 NPC 24H-emetine-10.0

Organism: Homo sapiens
Source: Enrichr library LINCS L1000 Chem Pert
Set type: genes differentially expressed after treatment with a drug or compound
Resource: https://clue.io/

Up-regulated or higher (126):
SGF29, CCND2, MBNL1, EBNA1BP2, NTRK2, KDM4B, LEPR, CREB3L1, DMWD, ABCA5, IGHA1, COLQ, NNT, DCAF4, ITGB1BP2, NHLRC2, NUBPL, UTP14A, KRT84, PTPN1, DDAH2, ICOS, NPHS2, CNTNAP2, ACOX3,
APBA1, TJAP1, KLHL21, MRPS2, C1orf54, CBFA2T3, ATG13, ARHGEF2, CTBP1, ANKRD17, ZNF589, PDS5A, KRT32, HDGFL3, KIF5C, NR0B1, CCNA2, PPP1R14D, DCT, CCDC22, TAF1A, EPOR, BTN3A3, PANX1, COL1A2,
OR1D2, APOB, PPM1H, ARHGEF6, ALG12, GIN1, TESK1, C1orf116, C1orf35, DPEP1, NPHS1, VGLL4, ERAP1, EXOSC7, RREB1, CAPN10, NPAS1, XPNPEP2, NALF2, UTP25, CST8, CYP51A1, AOX1, CEP104, HOXA10,
ABHD2, CENPF, HDC, SZRD1, PPP2R5D, CGGBP1, ADM, SLC26A1, GRHPR, SLC35A1, AP1S1, BLK, BGN, ODR4, OGFOD1, OXSR1, EI24, ELAVL1, ATG9A, CCL25, QTGAL, DCHS2, MPC2, NR0B2, PSG1,
NUP160, MINDY2, TMT1A, RBMS1, BMP10, KCNK1, FTSJ1, RAB3GAP2, ATN1, GABRA2, ALPG, IREB2, SPTAN1, LAMB4, CYP2C18, P4HA2, REX1BD, CLDN15, GAR1, SQSTM1, PWP1, ARIH1, DDT, RAD50, SYK,
OPRM1

Down-regulated or lower (189):
ABCB9, ABL1, ABL2, ACAA1, ACO2, ADAR, ADCK2, ADGRE3, AHR, AJAP1, AKT1, ALOX5, ALPL, AMD1, ANKMY1, APBB2, APC2, APOBEC1, APOBEC3G, APOE, ARHGAP28, ARL1, ASCL1, ATP6V0A2, BARX2,
BATF, BBLN, BCL6, BDH1, BZW1, CA12, CACYBP, CADM4, CALCRL, CALM1, CALM3, CALR, CALY, CAPN3, CASC3, CASK, CASP3, CASP7, CASQ2, CBFA2T2, CD27, CD2BP2, CDC14A, CDC16, CDC25A,
CDK16, CDK2, CDKL3, CDKN2D, CELF2, CENPC, CENPN, CEP68, CHKA, CHRDL1, CHST5, CIZ1, CLCA2, CLINT1, CLPX, CLTA, CLTCL1, CLU, CNOT4, CNTNAP1, COIL, COPS2, COX5A, CPA2, CRB1,
CRHR2, CRISP3, CRK, CRY2, CRYBB1, CS, CUL9, CYP1A1, CYP3A4, CYP4F3, DBP, DBR1, DBT, DCAF11, DEPDC5, DFFB, DHRS2, DIAPH1, DICER1, DKC1, DLGAP1, DLGAP4, DNAJC1, DNAJC6, DNAJC9,
DOT1L, DPT, EML3, ENSA, EP400, EPAS1, EPS8, EPS8L2, EPX, ERAL1, ETHE1, FAM182B, FAM222B, FBRS, FGFR1, FLJ11292, FLJ42627, FRMPD4, FRS3, GABRR2, GID8, GNAS, GNB5, GPD2, GPR85,
GUCY1A2, GYS1, HFE, HINT1, HNRNPL, HUS1, IDH3A, IDH3G, IFT122, IGHM, IKBKB, IKBKE, ITGB3, JUN, KIFBP, KXD1, LAMB4, LDAH, LINC00574, MAP4K5, MAPKAPK5-AS1, MIA2, NAV2, NAXD, NGRN,
NOTCH1, NR2F6, OGT, OSER1, P2RY14, P2RY2, PDLIM1, PGRMC1, PMPCA, PNLIPRP2, POP4, PPBP, PPP1R13B, PTGDR, QKI, RAB27A, RADX, RAI14, RARB, RBCK1, RBM15B, RENBP, RETREG2, RPL39L, RRP8,
SCAND1, SHLD2, SINHCAF, ST3GAL6, SUB1, TANC2, TCF3, TJP1, TSEN2, VCAN, WASHC4, ZMYM2, ZNF586, ZNF862
